Gene list: Migratory Cd11B Conventional Antibody GSE103956 1
Species: Mus musculus
Database: Enrichr library RNAseq Automatic GEO Signatures Mouse
Study: GSE103956
Set type: genes differentially expressed between conditions of a GEO RNA-seq study

Up-regulated or higher (250):
Ltbp3, Sulf2, Rasgrp3, Ccr2, Bcas1, Efnb2, Slc48a1, Cd68, Nr1h3, Sirpa, St8sia1, Rai14, Pgghg, Mtss1, Tsku, Rgs6, Ampd2, Pcdh18, Kctd12b, Samd14, Fcer1g, Adgre4, Fndc10, Cgnl1, Acp2,
Pltp, Atrnl1, Gcnt2, Asrgl1, Mrps27, Cfb, Cadm3, Cdhr1, Abcc3, Evi5, Tcirg1, Eif4e3, Rasgrp1, Stra6l, Myo1e, Scube3, Dmxl2, Sh2d1b1, Cebpa, Etl4, Camkk2, Abcb1b, Emp3, Abcg3, Erbb3,
Adam15, Gm10052, Tbc1d2b, Kremen1, Clu, Fgl2, Khdc1a, Igf1r, Cyp2ab1, Il1b, Fxyd2, Chil3, Apba1, Ciita, Fabp5, Plcd1, Anks6, Ctsc, Nfam1, Adgre5, Phlda3, Cnn3, Arhgef6, Trmt112, Irak3,
Itga6, Smim3, Wfdc17, Blvrb, Phyhd1, Serpina3g, Ak2, Adgre1, Calcrl, Pitpna, Rnf186, Gpr15lg, Stra6, H2-Eb1, Itgam, St8sia6, Lrig1, Baiap2, Myh15, Fcrlb, Mefv, Ear2, Tnfrsf21, Ccdc50, Klf7,
Tgfbi, Aldh2, Cyp4f18, Gsto1, Sord, Dgkd, Ctxnd1, Plxnb2, Slc7a11, Ifitm2, Syk, Cx3cr1, Nedd4, Nme2, Htra1, Ctsa, Selenon, Dennd11, Nf2, Zfp715, H2-DMb2, Dbr1, Ccdc71l, Atp2b2, Mcemp1,
Pid1, Irs2, Serpina12, Dram1, Itgax, Myo10, Dkk2, C1qa, Scamp1, Plxdc2, Myo1b, Psd3, Phf21b, Espl1, Klri2, Gda, Slc22a27, Slc43a2, Fam217b, Clstn1, Capg, Pde2a, Blnk, Spire1, Papss2,
Zfyve28, Cd44, Radil, Fabp4, Zfyve9, Sdc4, Stab1, Tlx2, Bahcc1, Rab38, C1qb, Mucl1, Rgs7bp, Ms4a6d, Tmem268, Pygl, Akap5, Gbgt1, Sh3bp2, Clcn5, Skint3, Pira13, Upb1, Slc4a7, Csf1r,
Zeb2, Gapt, H2-DMa, Mgat4a, Vcan, Abcc5, Lrp1, Klri1, Ank, Mcub, Arhgap9, Adamts7, Nrep, Rcn1, Slamf9, M1ap, Ptgir, Mtap, Wwc2, Ggh, H2-Aa, Eng, Arhgef10l, Ccr1, Coxfa4l3,
Nat8l, Zfp704, Runx2, Nectin2, Pla2g15, Dnmt3a, Ca2, Rarg, Tesc, Ckap4, H2-Ab1, Vash1, Naip2, Carmil1, Pard3b, C1qc, Apoe, Wls, Stom, Cybb, 4930579G24Rik, Prkce, Foxred2, Fosl2, Ddr1,
Anpep, Krt80, Dock1, Ehf, Col4a2, Ets2, Sh2d4a, Six5, Ybx3, Gfra2, Selenom, Klrd1, Fcgr1, Dscam, Fcgr2b, Peli2, Olfm1, Rnf130, Rtl5, Nrp2, Fgr, Igsf3, Plxna4, Prkcb, Map6d1

Down-regulated or lower (250):
Vkorc1l1 Cptp Aire Endod1 Otud7b Ncoa7 Rtn4rl1 Gcsam Pim2 Grap Pik3r1 Tm4sf5 Tubb2b Tmem131 Alms1 Rab20 Rnf24 Pdlim7 Phyh Arhgap18 Optn Itgb2l Plaat3 Ankrd6 Glce
Gclc Tmpo Ip6k3 Tmc8 Plcd3 C2cd2l Xlr Plpp1 Lima1 Chd7 Bcl2l14 Dbn1 Sema4f Ddx43 Marveld2 Sirt1 Nlrc5 Fgd6 Irag2 Mmp19 Bcl6 Mab21l3 Dpysl5 Gpr33 Ttc39a
Tbc1d10c P3h2 Arhgap28 Cacng6 Naalad2 Pbld2 Fgfbp3 Ece1 Ndrg4 Ppfibp2 Sack1g Cd81 Sec14l2 Stx3 Tmtc4 Niban3 Itga3 Ephb3 Slc18a1 Il12b Cfap20dc Slc46a3 Amotl1 Pde8a Dyrk4
Htr7 Dgkk Pcdh7 Uvrag Gm3488 Rnaset2b Snx25 Sema4c Rem1 Hc Rhobtb1 Ndrg2 Dock9 Irf6 Kcp Mex3b Jag1 Slc8b1 Galnt7 Hip1r Zfp189 Gng4 Epsti1 Tmeff1 Icos
Fmnl2 Npr1 Trpm2 Fam89a Jag2 Ccser1 Lrba Tcf7l2 Myo6 Wdr86 Zmynd15 Cbr2 Tor1aip2 Gpr141b Tnni2 Psen2 Timd4 Slc22a23 Gpd2 Eml6 Spock1 Snn Slamf6 Cdh23 Ildr1
A3galt2 Pde8b Itgae Lnx2 Slc12a3 Mndal Rragd Rnf180 Plekhn1 Gramd2a Lsr Gpr157 Gusb Snx22 Palm Ccdc120 Nudt9 Map4k5 Zdhhc14 Bcl2l11 Clec9a Atp2b1 Iqsec1 Wdr91 Grb7
Mospd1 Esam Gns Laptm4b Sspo Nbl1 Bcl9 Dkk3 Glcci1 Slc41a2 Sec24d Sema6d Ace2 Afap1 Fbxw10 Mxd1 Sestd1 Hint3 Tbc1d14 Esyt3 Ptpn21 Gramd2b Yes1 Sox8 Lrrk2
Cadm1 Csprs Pglyrp1 Rnf157 Gm8221 Nphs1 Lzts2 Zdhhc2 Exoc3l4 Agap1 Slc6a20a Scin Pxmp2 Ttll9 Plekhg1 Dclk2 Wdr90 Tnfrsf4 Nid1 Src Atxn1 Met B3gnt5 Ifi211 Slc27a3
Xcr1 Txndc17 Mpzl2 Smagp Il27 Zfp872 Tamalin Mtss2 Emp2 Glrx Gnb4 Rab11fip4 Uba1y-ps1 Zfp467 Scgb1a1 Osbpl3 Agpat3 Gpr65 Kdm2b Plcb4 Nherf2 Mrc2 Dock5 Irf8 Apobr
Gnao1 Clip2 Pbx1 Mpeg1 Maml2 Sftpc P2ry10 Arhgap8 Gal3st2 Cpne8 Asprv1 Ptpn3 Fbxw17 Lrrc40 Dnase1l3 Fnip2 Msi2 Cystm1 Rnf152 Gga3 Tanc1 Bst1 Sdcbp2 Myo9a Fzd5
